Gene list: CRCGN013_HEPG2_24H:E18
Species: Homo sapiens
Database: Harmonizome dataset Carcinogenome Chemical Perturbation Carcinogenicity Signatures
Description: methyl (z)-2-(dimethylamino)-n-((methylcarbamoyl)oxy)-2-oxoethanimidothioate 0.63 um perturbation at 24 h in HEPG2 (Carcinogenome)
Set type: small molecule perturbation
Association: gene-small molecule perturbation associations by differential expression of gene following small molecule perturbation
Measurement: gene expression by L1000 assay

Increased expression (20):
- ABCC5 (ATP binding cassette subfamily C member 5)
- NUDT9 (nudix hydrolase 9)
- SSBP2 (single stranded DNA binding protein 2)
- HERC6 (HECT and RLD domain containing E3 ubiquitin protein ligase family member 6)
- ADRB2 (adrenoceptor beta 2)
- DYNLT3 (dynein light chain Tctex-type 3)
- C2CD2 (C2 calcium dependent domain containing 2)
- MLLT11 (MLLT11 transcription factor 7 cofactor)
- CHMP6 (charged multivesicular body protein 6)
- CIAO3 (cytosolic iron-sulfur assembly component 3)
- LCN2 (lipocalin 2)
- CBR3 (carbonyl reductase 3)
- IKBKE (inhibitor of nuclear factor kappa B kinase subunit epsilon)
- CARMIL1 (capping protein regulator and myosin 1 linker 1)
- P4HTM (prolyl 4-hydroxylase, transmembrane)
- TIAM1 (TIAM Rac1 associated GEF 1)
- KCNK1 (potassium two pore domain channel subfamily K member 1)
- PDLIM1 (PDZ and LIM domain 1)
- HLA-DMA (major histocompatibility complex, class II, DM alpha)
- DYRK3 (dual specificity tyrosine phosphorylation regulated kinase 3)

Decreased expression (22):
- PCNA (proliferating cell nuclear antigen)
- GNAS (GNAS complex locus)
- HAT1 (histone acetyltransferase 1)
- PKIG (cAMP-dependent protein kinase inhibitor gamma)
- PECR (peroxisomal trans-2-enoyl-CoA reductase)
- PPP2R3C (protein phosphatase 2 regulatory subunit B''gamma)
- ST6GALNAC2 (ST6 N-acetylgalactosaminide alpha-2,6-sialyltransferase 2)
- UBE3C (ubiquitin protein ligase E3C)
- MAPK13 (mitogen-activated protein kinase 13)
- CASP7 (caspase 7)
- OXA1L (OXA1L mitochondrial inner membrane insertase)
- RGS2 (regulator of G protein signaling 2)
- TLR4 (toll like receptor 4)
- RALA (RAS like proto-oncogene A)
- KDM3A (lysine demethylase 3A)
- TXNDC9 (thioredoxin domain containing 9)
- CCNB2 (cyclin B2)
- POLR2I (RNA polymerase II subunit I)
- LDHD (lactate dehydrogenase D)
- CNDP2 (carnosine dipeptidase 2)
- SCAND1 (SCAN domain containing 1)
- TLCD3A (TLC domain containing 3A)
